BRD-K98203492_GSK-J4_HA1E_24_h_0.04_um
Homo sapiens, Harmonizome dataset LINCS L1000 CMAP Signatures of Differentially Expressed Genes for Small Molecules

Set type: small molecule perturbation
Association: gene-small molecule associations by differential expression of gene following small molecule perturbation
Measurement: gene expression by L1000 assay

Increased expression (35):
1060P11.3 AQP3 ASS1 BCL11A CALM3 CD44 CHN1 DST DUSP6 EFHD1 ELANE EMP1 FGFR2 GABRE GOT1 HEPH HSPA2 IFI27 IGFBP2 IL1R1 IQGAP1 IRF6 KRT15 MARCKS MBNL2
MTSS1 POSTN SCGB1D2 SCGB2A2 SHC1 SPRED2 ST6GALNAC2 TLR4 TRIM2 XIST

Decreased expression (23):
AKR7A2 CCDC92 CDKN1C CPVL CX3CR1 CXCL12 DBI DDX3Y EIF1AY FABP5 KDM5D ME1 MOK NNMT ODC1 PRDX4 RPS4Y1 SRGN TCTN1 TFPI2 TIMM9 TUSC3 USP9Y
